Organism: Homo sapiens
Source: Enrichr library LINCS L1000 Chem Pert Consensus Sigs
Set type: genes differentially expressed after treatment with a drug or compound
Resource: https://maayanlab.cloud/sigcom-lincs/#/Download

Up-regulated or higher (243):
ZG16, HK2, RAB5IF, RUFY3, FTH1, CST3, TFF3, SNX13, ESM1, LMO4, GBE1, ATP2B1, CD48, HSPA8, SRPRB, ABHD4, MTHFD2, GCLM, BCAS1, TST, AREL1, PEA15, TUBB6, HOMER1, ADAMDEC1,
ADAM12, HSPH1, NQO1, SLC33A1, TBC1D9, ABHD5, IER5, PRKACB, RAB9A, PLIN2, HSPD1, KRT19, PON2, TFPI, GAP43, MUC5B, GHITM, MCUR1, DKK1, TLR4, ASNS, CCT4, MTIF2, IFRD1, STC2,
SATB2, DUSP2, EIF2S2, ABCG2, MLLT11, MS4A6A, LYZ, SLC30A1, ZDHHC6, TPBG, TSPAN7, PRG2, SERPINA1, CA4, TM4SF1, CD163, CAPZA2, EIF4G1, SRC, SLC26A3, CEACAM7, CTSL, TCP1, PRR7, TYMP,
MMP7, AOC1, EMX2, GALNT7, CA12, DOK5, BHLHE41, CKS2, KCNJ16, PSMA3, HSPA6, HSPA5, PRDX4, WNT5A, PDZK1IP1, RFK, SULT1C2, CXCL13, LXN, SLC16A1, REEP5, HERPUD1, TXNDC9, PTX3, AKR1B10,
GUCA2A, AIM2, SST, PSMD14, LRP8, SMPDL3A, ATP6V1C1, VOPP1, SRGN, MLPH, GLRX, PSPH, NDP, EPS8, MAFB, HAPLN1, SAMSN1, KCTD12, RAB1A, EEF1A2, NMD3, WT1, AQP8, MYBPC1, RIOK3,
PTER, SLC4A4, CLCA4, GFPT1, SLC7A11, TIAL1, GRIA3, GPR137B, CHI3L1, GFAP, FUT8, SLC35G2, KCNJ2, MARCKS, TEX10, EIF4EBP1, DIRAS2, DHX32, CA2, HMOX1, RNF103, CLDN10, EIF5, PLAC8, MRPS2,
FBXO11, EVI2A, CRK, S100P, DHRS3, DNAJB9, RAD23B, LOX, TXNRD1, KAZN, MNDA, TNFRSF21, CANX, SCG5, TFEC, SAT1, NTRK2, POU2AF1, SGK1, PSAP, PFKM, PUDP, SLC39A8, AHNAK, PSAT1,
RAN, CXCL8, PPIF, ADGRL4, STS, MANF, SLC1A3, AKAP12, CREB3L1, RAP2A, SEMA6A, PIR, POSTN, DUSP5, KCNG1, LY96, PTPRN2, EIF2AK3, SH3GLB1, ATP1A2, MGAT4B, MYOF, PTPRM, ARHGEF2, BEX1,
DDIT4, SELENOT, SH2B2, RCHY1, XBP1, HYOU1, DNAJB1, GALNT12, UST, MDFIC, IFNGR1, FOSL1, NCAN, MICAL2, DNAJB4, MS4A12, HSPA1A, HTATIP2, ABCC4, TNFRSF17, CYBA, CITED2, LGALS2, CHST2, RAP2B,
SLC1A1, ATP6V1B2, GALNT6, ELANE, NAV3, LAP3, IL1R2, MBD2, AKR1C3, SLC6A8, CPB1, ABCD3, NPTX2, CORO1C, FCGBP, MRPS16, GUCA2B, LGALS3

Down-regulated or lower (246):
RPS4Y1, RCAN2, GALNT2, IFIT1, CRIP2, TRMT112, SMARCA1, FOXN3, ALDOB, GRB14, IRS2, CXADR, GREM1, RIPK4, LAGE3, ATF3, HSD11B1, IL1RN, SOX11, CCN5, CFH, GPATCH8, FGFR4, TUT4, TM7SF2,
AREG, PLEKHB1, CYP4B1, MYH10, KLK11, SELENOP, OSR2, SLC10A1, SETBP1, MXRA7, PER2, NCOA2, SORL1, KIF5C, TUBA1A, STOM, CHMP4A, FSTL1, FXYD1, AHNAK2, ENAH, RNF5, SHMT1, TCF7L1, NSG1,
NDUFB1, EPS8L2, IKZF1, STK26, ROGDI, ATP5F1E, VSNL1, KRT2, KRT13, NXN, SOD3, SLPI, CEP57, TMX4, COL9A3, CARHSP1, SYNGR3, ISL1, DCXR, DKK3, WFDC1, MX1, MFAP4, TACSTD2, RNF130,
FILIP1L, TSPAN8, CD81, GANAB, KANK2, IRS1, COL5A2, FGFBP1, CYTL1, ZNF652, EDNRA, IFI6, MN1, LRIG1, STMN1, AQP3, MEIS1, IGF1, CELSR1, SPRR1B, SORBS1, THAP11, IFITM1, NEMP1, REEP1,
LRRN3, IGFBP5, ATP2B4, COMP, BACH2, EPHA3, SERPINF1, KRT5, AOC3, SLC27A3, USP11, TUBB2B, CFD, IRF6, MAN1C1, GSTM3, ADRB2, DCN, GSTT1, DES, SSBP2, TPPP3, BCHE, NBL1, ZNF185,
ADGRG6, SNX7, PALLD, TKTL1, NYNRIN, LGALS3BP, RPS6KA1, GLO1, SPARC, MYH11, GAS1, GRP, BCL11B, KLK10, KRT1, CTSV, HLA-DQA1, COL14A1, NDN, MAGEA12, COL15A1, COCH, S100A8, WLS, CSRP2,
AFM, VCL, TLE4, DPYSL3, LGR4, TNC, ASPN, ELN, ADGRG2, KPNA6, GPSM2, CP, KRT6A, CYFIP2, LSM5, DPT, GNAS, NFIB, SCUBE2, DDAH2, AUTS2, KRT14, C1R, KIAA0930, CTDSPL,
DLK1, SERPINB9, SEMA3A, CSRP1, NKX3-1, MEIS2, MAGEA3, ENPP4, HOPX, TGFBR3, NUP85, SH3BGRL, PKP1, APOD, HMGCS1, ACKR3, RHOD, CD74, AEBP1, ALDH1A3, TMSB15A, NME4, TRIM29, ABLIM1, SRD5A1,
NDE1, C7, NFIC, JARID2, ADH1B, ZNF586, USP18, PCOLCE, TUBB2A, S100A2, GEM, RGS16, FAM8A1, FGF9, CDH1, CFB, SCGB1A1, SERPINB5, PPL, CD99, ALDH4A1, CKB, G3BP1, LEF1, SERINC5,
GPR171, KRT15, EVL, TXNIP, HLA-B, ARHGEF40, PBX3, SPINK2, GCHFR, BPHL, COL9A2, RNF43, PTGDS, ACTG2, FBLN1, PMEPA1, MAGEA6, MYCBP, PLN, ECM1, TOR1AIP1

Gene set: Arvanil
